Pravastatin (sodium)_A-427
Homo sapiens, Harmonizome dataset Tahoe Therapeutics Tahoe 100M Perturbation Atlas

Pravastatin (sodium) perturbation in A-427 cell line (Tahoe Therapeutics)

Set type: drug perturbation
Association: gene-drug perturbation associations by differential expression of gene following drug perturbation
Measurement: gene expression by RNA-seq

Increased expression (100):
- AREG (amphiregulin)
- VIM (vimentin)
- HSP90AB1 (heat shock protein 90 alpha family class B member 1)
- HSP90AA1 (heat shock protein 90 alpha family class A member 1)
- RPS12 (ribosomal protein S12)
- ANXA1 (annexin A1)
- ASPH (aspartate beta-hydroxylase)
- SLC2A3 (solute carrier family 2 member 3)
- TMEM41B (transmembrane protein 41B)
- SCD (stearoyl-CoA desaturase)
- HNRNPA2B1 (heterogeneous nuclear ribonucleoprotein A2/B1)
- PCBP2 (poly(rC) binding protein 2)
- ANKRD12 (ankyrin repeat domain 12)
- SERPINB2 (serpin family B member 2)
- ITGB1 (integrin subunit beta 1)
- RPL37A (ribosomal protein L37a)
- EIF3A (eukaryotic translation initiation factor 3 subunit A)
- NPM1 (nucleophosmin 1)
- ERC1 (ELKS/RAB6-interacting/CAST family member 1)
- DCBLD2 (discoidin, CUB and LCCL domain containing 2)
- RPS3 (ribosomal protein S3)
- RRM2 (ribonucleotide reductase regulatory subunit M2)
- RPS8 (ribosomal protein S8)
- TXNRD1 (thioredoxin reductase 1)
- KRR1 (KRR1 small subunit processome component)
- TPM3 (tropomyosin 3)
- VMP1 (vacuole membrane protein 1)
- RPS6 (ribosomal protein S6)
- NAP1L1 (nucleosome assembly protein 1 like 1)
- NDUFV2 (NADH:ubiquinone oxidoreductase core subunit V2)
- EGLN1 (egl-9 family hypoxia inducible factor 1)
- HDGF (heparin binding growth factor)
- UAP1 (UDP-N-acetylglucosamine pyrophosphorylase 1)
- MYL6 (myosin light chain 6)
- GPBP1 (GC-rich promoter binding protein 1)
- RERE (arginine-glutamic acid dipeptide repeats)
- EIF4G1 (eukaryotic translation initiation factor 4 gamma 1)
- XPOT (exportin for tRNA)
- HSPA4 (heat shock protein family A (Hsp70) member 4)
- KIF5B (kinesin family member 5B)
- TAF15 (TATA-box binding protein associated factor 15)
- ROCK1 (Rho associated coiled-coil containing protein kinase 1)
- SET (SET nuclear proto-oncogene)
- HSPD1 (heat shock protein family D (Hsp60) member 1)
- LDHB (lactate dehydrogenase B)
- EEF1G (eukaryotic translation elongation factor 1 gamma)
- CPOX (coproporphyrinogen oxidase)
- DNAJC5 (DnaJ heat shock protein family (Hsp40) member C5)
- EZR (ezrin)
- RPS17 (ribosomal protein S17)
- NHSL1 (NHS like 1)
- HMGA2 (high mobility group AT-hook 2)
- LUC7L3 (LUC7 like 3 pre-mRNA splicing factor)
- LRRFIP1 (LRR binding FLII interacting protein 1)
- YEATS2 (YEATS domain containing 2)
- PDGFC (platelet derived growth factor C)
- RPS2 (ribosomal protein S2)
- SMYD3 (SET and MYND domain containing 3)
- IPO7 (importin 7)
- UBR4 (ubiquitin protein ligase E3 component n-recognin 4)
- NCKAP1 (NCK associated protein 1)
- EEF1A1 (eukaryotic translation elongation factor 1 alpha 1)
- CCSER1 (coiled-coil serine rich protein 1)
- AKAP12 (A-kinase anchoring protein 12)
- MAT2A (methionine adenosyltransferase 2A)
- KTN1 (kinectin 1)
- HNRNPA1 (heterogeneous nuclear ribonucleoprotein A1)
- LDHA (lactate dehydrogenase A)
- RPL5 (ribosomal protein L5)
- MTAP (methylthioadenosine phosphorylase)
- RACK1 (receptor for activated C kinase 1)
- NFE2L1 (NFE2 like bZIP transcription factor 1)
- RPL23 (ribosomal protein L23)
- HNRNPDL (heterogeneous nuclear ribonucleoprotein D like)
- ELF2 (E74 like ETS transcription factor 2)
- GSK3B (glycogen synthase kinase 3 beta)
- ERRFI1 (ERBB receptor feedback inhibitor 1)
- XRN1 (5'-3' exoribonuclease 1)
- MACF1 (microtubule actin crosslinking factor 1)
- SPATS2 (spermatogenesis associated serine rich 2)
- ATP11A (ATPase phospholipid transporting 11A)
- HNRNPR (heterogeneous nuclear ribonucleoprotein R)
- CDK19 (cyclin dependent kinase 19)
- RPS29 (ribosomal protein S29)
- ANP32B (acidic nuclear phosphoprotein 32 family member B)
- PCDH9 (protocadherin 9)
- RPS7 (ribosomal protein S7)
- NECTIN3 (nectin cell adhesion molecule 3)
- GIGYF2 (GRB10 interacting GYF protein 2)
- BABAM2 (BRISC and BRCA1 A complex member 2)
- PRDX1 (peroxiredoxin 1)
- NEBL (nebulette)
- CIP2A (cellular inhibitor of PP2A)
- MBD5 (methyl-CpG binding domain protein 5)
- CKAP5 (cytoskeleton associated protein 5)
- XPO1 (exportin 1)
- PRELID2 (PRELI domain containing 2)
- RPL3 (ribosomal protein L3)
- FGFR1 (fibroblast growth factor receptor 1)
- CBX3 (chromobox 3)

Decreased expression (100):
- GAPDH (glyceraldehyde-3-phosphate dehydrogenase)
- NLGN1 (neuroligin 1)
- SEMA3A (semaphorin 3A)
- SLC38A2 (solute carrier family 38 member 2)
- SMURF2 (SMAD specific E3 ubiquitin protein ligase 2)
- PDE4D (phosphodiesterase 4D)
- MMP12 (matrix metallopeptidase 12)
- CCND1 (cyclin D1)
- HMGA1 (high mobility group AT-hook 1)
- TPT1 (tumor protein, translationally-controlled 1)
- HSPB1 (heat shock protein family B (small) member 1)
- PCDH7 (protocadherin 7)
- ZNF804A (zinc finger protein 804A)
- PABPC1 (poly(A) binding protein cytoplasmic 1)
- EGR1 (early growth response 1)
- NABP1 (nucleic acid binding protein 1)
- H1-0 (H1.0 linker histone)
- FTL (ferritin light chain)
- NF1 (neurofibromin 1)
- RAB1A (RAB1A, member RAS oncogene family)
- MYL12B (myosin light chain 12B)
- RAB7A (RAB7A, member RAS oncogene family)
- ARL6IP1 (ARL6 interacting reticulophagy regulator 1)
- ZNF217 (zinc finger protein 217)
- SMCHD1 (structural maintenance of chromosomes flexible hinge domain containing 1)
- TMSB10 (thymosin beta 10)
- TMEM131 (transmembrane protein 131)
- ERBIN (erbb2 interacting protein)
- HMGB1 (high mobility group box 1)
- ATP1B3 (ATPase Na+/K+ transporting subunit beta 3)
- DLC1 (DLC1 Rho GTPase activating protein)
- CCN2 (cellular communication network factor 2)
- FBXO11 (F-box protein 11)
- LOC102724023 (glutamine amidotransferase class 1 domain containing 3B)
- CNRIP1 (cannabinoid receptor interacting protein 1)
- ACTG1 (actin gamma 1)
- PHLDA1 (pleckstrin homology like domain family A member 1)
- CELF2 (CUGBP Elav-like family member 2)
- RBM39 (RNA binding motif protein 39)
- VDAC1 (voltage dependent anion channel 1)
- SEMA3C (semaphorin 3C)
- DHX36 (DEAH-box helicase 36)
- ROBO2 (roundabout guidance receptor 2)
- NUCKS1 (nuclear casein kinase and cyclin dependent kinase substrate 1)
- SPAG9 (sperm associated antigen 9)
- POLR2A (RNA polymerase II subunit A)
- ADGRG6 (adhesion G protein-coupled receptor G6)
- PCNP (PEST proteolytic signal containing nuclear protein)
- GJA1 (gap junction protein alpha 1)
- RAP1GDS1 (Rap1 GTPase-GDP dissociation stimulator 1)
- DDIT3 (DNA damage inducible transcript 3)
- NFAT5 (nuclear factor of activated T cells 5)
- EDARADD (EDAR associated via death domain)
- NSD2 (nuclear receptor binding SET domain protein 2)
- SLC7A11 (solute carrier family 7 member 11)
- AP3S1 (adaptor related protein complex 3 subunit sigma 1)
- HDLBP (high density lipoprotein binding protein)
- RPL8 (ribosomal protein L8)
- COPB2 (coat protein complex I subunit beta 2)
- ERBB4 (erb-b2 receptor tyrosine kinase 4)
- PDCD10 (programmed cell death 10)
- ADIPOR2 (adiponectin receptor 2)
- HSPA5 (heat shock protein family A (Hsp70) member 5)
- FUS (FUS DNA/RNA binding protein)
- IGF2BP2 (insulin like growth factor 2 mRNA binding protein 2)
- LMO7 (LIM domain 7)
- RPS24 (ribosomal protein S24)
- AP3B1 (adaptor related protein complex 3 subunit beta 1)
- ECT2 (epithelial cell transforming 2)
- TUT4 (terminal uridylyl transferase 4)
- TGM2 (transglutaminase 2)
- SPRED2 (sprouty related EVH1 domain containing 2)
- TEAD4 (TEA domain transcription factor 4)
- MON2 (MON2 regulator of endosome-to-Golgi trafficking)
- PRR11 (proline rich 11)
- RANBP17 (RAN binding protein 17)
- NSUN6 (NOP2/Sun RNA methyltransferase 6)
- LRPPRC (leucine rich pentatricopeptide repeat containing)
- OXR1 (oxidation resistance 1)
- STAU1 (staufen double-stranded RNA binding protein 1)
- FCHSD2 (FCH and double SH3 domains 2)
- RPL32 (ribosomal protein L32)
- CDH12 (cadherin 12)
- ACBD6 (acyl-CoA binding domain containing 6)
- RBMX (RNA binding motif protein X-linked)
- IL6ST (interleukin 6 cytokine family signal transducer)
- RPL38 (ribosomal protein L38)
- BCAS3 (BCAS3 microtubule associated cell migration factor)
- YBX3 (Y-box binding protein 3)
- TRMT112 (tRNA methyltransferase activator subunit 11-2)
- LATS2 (large tumor suppressor kinase 2)
- ARB2A (ARB2 cotranscriptional regulator A)
- NOLC1 (nucleolar and coiled-body phosphoprotein 1)
- RPL12 (ribosomal protein L12)
- CDK6 (cyclin dependent kinase 6)
- LOC112694756 (uncharaterized LOC112694756)
- TSC22D2 (TSC22 domain family member 2)
- CCT4 (chaperonin containing TCP1 subunit 4)
- HNRNPD (heterogeneous nuclear ribonucleoprotein D)
- ARIH1 (ariadne RBR E3 ubiquitin protein ligase 1)
